Gene set: Entecavir (monohydrate)_HOP62
Species: Homo sapiens
Database: Harmonizome dataset Tahoe Therapeutics Tahoe 100M Perturbation Atlas
Description: Entecavir (monohydrate) perturbation in HOP62 cell line (Tahoe Therapeutics)
Set type: drug perturbation
Association: gene-drug perturbation associations by differential expression of gene following drug perturbation
Measurement: gene expression by RNA-seq

Increased expression (100):
- SERPINE1 (serpin family E member 1)
- ELL2 (elongation factor for RNA polymerase II 2)
- FN1 (fibronectin 1)
- FAM13A (family with sequence similarity 13 member A)
- GAPDH (glyceraldehyde-3-phosphate dehydrogenase)
- FNDC3B (fibronectin type III domain containing 3B)
- ERRFI1 (ERBB receptor feedback inhibitor 1)
- UACA (uveal autoantigen with coiled-coil domains and ankyrin repeats)
- P4HA1 (prolyl 4-hydroxylase subunit alpha 1)
- CDCP1 (CUB domain containing protein 1)
- IGFBP3 (insulin like growth factor binding protein 3)
- NGLY1 (N-glycanase 1)
- MAP4K4 (mitogen-activated protein kinase kinase kinase kinase 4)
- SPARC (secreted protein acidic and cysteine rich)
- NAMPT (nicotinamide phosphoribosyltransferase)
- ZNF292 (zinc finger protein 292)
- UBA6 (ubiquitin like modifier activating enzyme 6)
- USP3 (ubiquitin specific peptidase 3)
- LOX (lysyl oxidase)
- PDE10A (phosphodiesterase 10A)
- ATP13A3 (ATPase 13A3)
- NDRG1 (N-myc downstream regulated 1)
- DLG1 (discs large MAGUK scaffold protein 1)
- SPAG9 (sperm associated antigen 9)
- ERO1A (endoplasmic reticulum oxidoreductase 1 alpha)
- SLC2A3 (solute carrier family 2 member 3)
- PLOD2 (procollagen-lysine,2-oxoglutarate 5-dioxygenase 2)
- RNF24 (ring finger protein 24)
- BHLHE40 (basic helix-loop-helix family member e40)
- CD109 (CD109 molecule)
- FLNB (filamin B)
- RTN4 (reticulon 4)
- JARID2 (jumonji and AT-rich interaction domain containing 2)
- PABPC1 (poly(A) binding protein cytoplasmic 1)
- SIPA1L3 (signal induced proliferation associated 1 like 3)
- SETD5 (SET domain containing 5)
- KMT2E (lysine methyltransferase 2E (inactive))
- NR3C1 (nuclear receptor subfamily 3 group C member 1)
- GBE1 (1,4-alpha-glucan branching enzyme 1)
- UBR5 (ubiquitin protein ligase E3 component n-recognin 5)
- TAC4 (tachykinin precursor 4)
- HELZ (helicase with zinc finger)
- RBPJ (recombination signal binding protein for immunoglobulin kappa J region)
- RNMT (RNA guanine-7 methyltransferase)
- GOLGA4 (golgin A4)
- ARRDC3 (arrestin domain containing 3)
- ESYT2 (extended synaptotagmin 2)
- MEF2A (myocyte enhancer factor 2A)
- RUNX1 (RUNX family transcription factor 1)
- RICTOR (RPTOR independent companion of MTOR complex 2)
- UGCG (UDP-glucose ceramide glucosyltransferase)
- ZNF148 (zinc finger protein 148)
- NUP58 (nucleoporin 58)
- AXL (AXL receptor tyrosine kinase)
- KLF7 (KLF transcription factor 7)
- SYAP1 (synapse associated protein 1)
- RB1CC1 (RB1 inducible coiled-coil 1)
- SEC24A (SEC24 homolog A, COPII component)
- INSIG2 (insulin induced gene 2)
- NFKBIZ (NFKB inhibitor zeta)
- SPRED1 (sprouty related EVH1 domain containing 1)
- ITGA2 (integrin subunit alpha 2)
- STC1 (stanniocalcin 1)
- LDHA (lactate dehydrogenase A)
- PRKRIP1 (PRKR interacting protein 1)
- HIF1A (hypoxia inducible factor 1 subunit alpha)
- ANXA5 (annexin A5)
- RLF (RLF zinc finger)
- ADAM17 (ADAM metallopeptidase domain 17)
- SLC6A6 (solute carrier family 6 member 6)
- TNFRSF10B (TNF receptor superfamily member 10b)
- ATP2B1 (ATPase plasma membrane Ca2+ transporting 1)
- OGA (O-GlcNAcase)
- MIMS1 (mitochondrial inner membrane structural 1)
- ADM (adrenomedullin)
- NPEPPS (aminopeptidase puromycin sensitive)
- SNX9 (sorting nexin 9)
- CCNL1 (cyclin L1)
- DDIT4 (DNA damage inducible transcript 4)
- RNF149 (ring finger protein 149)
- ANKRD28 (ankyrin repeat domain 28)
- HOOK2 (hook microtubule tethering protein 2)
- SMAD3 (SMAD family member 3)
- FOXJ3 (forkhead box J3)
- RNF145 (ring finger protein 145)
- KPNA4 (karyopherin subunit alpha 4)
- HERC3 (HECT and RLD domain containing E3 ubiquitin protein ligase 3)
- HIVEP2 (HIVEP zinc finger 2)
- AFF4 (ALF transcription elongation factor 4)
- DUSP6 (dual specificity phosphatase 6)
- WDR45B (WD repeat domain 45B)
- VAPA (VAMP associated protein A)
- ETS1 (ETS proto-oncogene 1, transcription factor)
- ITGB1 (integrin subunit beta 1)
- AKAP12 (A-kinase anchoring protein 12)
- KDM7A (lysine demethylase 7A)
- TGFBR2 (transforming growth factor beta receptor 2)
- EIF1 (eukaryotic translation initiation factor 1)
- TET3 (tet methylcytosine dioxygenase 3)
- TEAD1 (TEA domain transcription factor 1)

Decreased expression (100):
KCNMA1, VIM, HMGA2, COL5A1, TMSB10, CDH13, NAV1, EXT1, NALF1, COL6A3, ACTG1, HSP90AA1, GLIS3, AHNAK, MYO10, COL6A1, VCL, TPT1, DST, CD44, COL6A2, MAML3, MT2A, HNRNPA2B1, ASPH,
INTS6, GNB1, BICD1, PLEC, ARHGAP22, ZBTB20, IMMP2L, FMN1, RAI14, RFX8, EGFR, PRKCA, FRMD4A, KIAA1549L, PFKFB4, RAD51B, LPP, NABP1, HSPA5, TANC2, COL7A1, ANTXR1, ATXN1, PRSS23, AGAP1,
PITPNC1, ITPR2, WWOX, DIAPH2, TPM1, SMYD3, ZBTB38, CLMP, LAMC1, SLC16A3, ATG7, BRIP1, IGF2, RPLP1, RPS6, SIPA1L1, SAMD4A, NAV3, CCDC91, COL1A1, TAS2R14, ZSWIM6, AEBP2, CDK6, MBD5,
GFPT2, PRH1, TGFB1, FBXL7, MPRIP, IQCJ-SCHIP1, FLNA, CUX1, CDK14, ANKUB1, RPS19, ENO1, CALM1, AFF3, KCNQ5, RPS8, MMP14, ITPR1, LRMDA, RRBP1, LMNA, CEP112, ERGIC1, LRRC23, FER
